Gene set: BRD-K48019220
Species: Homo sapiens
Database: Harmonizome dataset LINCS L1000 CMAP Chemical Perturbation Consensus Signatures
Set type: small molecule perturbation
Association: gene-small molecule associations by differential expression of gene following small molecule perturbation
Measurement: gene expression by L1000 assay

Increased expression (106):
- MAP7 (microtubule associated protein 7)
- TAS2R3 (taste 2 receptor member 3)
- EFR3B (EFR3 homolog B)
- MT4 (metallothionein 4)
- CLDN17 (claudin 17)
- LINC00574 (long independently transcribed non-coding RNA 574)
- P4HA2 (prolyl 4-hydroxylase subunit alpha 2)
- CASP2 (caspase 2)
- OR6A2 (olfactory receptor family 6 subfamily A member 2)
- OR7A5 (olfactory receptor family 7 subfamily A member 5)
- OR10H3 (olfactory receptor family 10 subfamily H member 3)
- TSPO2 (translocator protein 2)
- CYSLTR2 (cysteinyl leukotriene receptor 2)
- BTBD18 (BTB domain containing 18)
- OVOL1 (ovo like transcriptional repressor 1)
- DEFA5 (defensin alpha 5)
- GPA33 (glycoprotein A33)
- KRT20 (keratin 20)
- PRAMEF12 (PRAME family member 12)
- HSPD1 (heat shock protein family D (Hsp60) member 1)
- OR1F1 (olfactory receptor family 1 subfamily F member 1)
- SH2D3C (SH2 domain containing 3C)
- FOXN3-AS2 (FOXN3 antisense RNA 2)
- EIF5B (eukaryotic translation initiation factor 5B)
- OR12D3 (olfactory receptor family 12 subfamily D member 3)
- SLC5A7 (solute carrier family 5 member 7)
- DDX21 (DExD-box helicase 21)
- MPP3 (MAGUK p55 scaffold protein 3)
- MEP1B (meprin A subunit beta)
- MYOZ3 (myozenin 3)
- TRPM3 (transient receptor potential cation channel subfamily M member 3)
- NME1 (NME/NM23 nucleoside diphosphate kinase 1)
- CRB1 (crumbs cell polarity complex component 1)
- CTSZ (cathepsin Z)
- TSLIG3A (tRNA splicing ligase complex subunit 3A)
- HEBP2 (heme binding protein 2)
- BLK (BLK proto-oncogene, Src family tyrosine kinase)
- ODAD2 (outer dynein arm docking complex subunit 2)
- CTNNB1 (catenin beta 1)
- SLC45A2 (solute carrier family 45 member 2)
- ARHGEF38 (Rho guanine nucleotide exchange factor 38)
- CA1 (carbonic anhydrase 1)
- YTHDC2 (YTH N6-methyladenosine RNA binding protein C2)
- IFNA14 (interferon alpha 14)
- MAPRE2 (microtubule associated protein RP/EB family member 2)
- CHRM4 (cholinergic receptor muscarinic 4)
- KBTBD11 (kelch repeat and BTB domain containing 11)
- LIMD1 (LIM domain containing 1)
- TCL6 (T cell leukemia/lymphoma 6)
- CEMIP (cell migration inducing hyaluronidase 1)
- HOXC5 (homeobox C5)
- RCAN1 (regulator of calcineurin 1)
- OR2S2 (olfactory receptor family 2 subfamily S member 2)
- USH1C (USH1 protein network component harmonin)
- MN1 (MN1 proto-oncogene, transcriptional regulator)
- SNX29 (sorting nexin 29)
- CEACAM4 (CEA cell adhesion molecule 4)
- PTGIR (prostaglandin I2 receptor)
- MYO1A (myosin IA)
- CDHR2 (cadherin related family member 2)
- NAT2 (N-acetyltransferase 2)
- BMP6 (bone morphogenetic protein 6)
- ZNF215 (zinc finger protein 215)
- PDIA6 (protein disulfide isomerase family A member 6)
- HTR4 (5-hydroxytryptamine receptor 4)
- ENAH (ENAH actin regulator)
- PLS3 (plastin 3)
- RAB4B (RAB4B, member RAS oncogene family)
- SLC6A20 (solute carrier family 6 member 20)
- COLEC10 (collectin subfamily member 10)
- ANKRD40CL (ANKRD40 C-terminal like)
- DTNA (dystrobrevin alpha)
- MAK16 (MAK16 homolog)
- GTPBP4 (GTP binding protein 4)
- EXT2 (exostosin glycosyltransferase 2)
- OXSR1 (oxidative stress responsive kinase 1)
- SFXN1 (sideroflexin 1)
- ATP10A (ATPase phospholipid transporting 10A (putative))
- TYR (tyrosinase)
- UGT2B17 (UDP glucuronosyltransferase family 2 member B17)
- POU6F1 (POU class 6 homeobox 1)
- RBM4 (RNA binding motif protein 4)
- STT3A (STT3 oligosaccharyltransferase complex catalytic subunit A)
- NHERF4 (NHERF family PDZ scaffold protein 4)
- KCNA5 (potassium voltage-gated channel subfamily A member 5)
- DAAM2 (dishevelled associated activator of morphogenesis 2)
- TCEA1 (transcription elongation factor A1)
- RBKS (ribokinase)
- HNRNPL (heterogeneous nuclear ribonucleoprotein L)
- TRIM15 (tripartite motif containing 15)
- SHOX (SHOX homeobox)
- SLC25A20 (solute carrier family 25 member 20)
- GML (glycosylphosphatidylinositol anchored molecule like)
- NPY6RP (neuropeptide Y receptor Y6, pseudogene)
- MTNR1A (melatonin receptor 1A)
- CIB2 (calcium and integrin binding family member 2)
- ADCY6 (adenylate cyclase 6)
- DYRK2 (dual specificity tyrosine phosphorylation regulated kinase 2)
- DIPK2B (divergent protein kinase domain 2B)
- SLC28A2 (solute carrier family 28 member 2)
- FLT3 (fms related receptor tyrosine kinase 3)
- SLC10A2 (solute carrier family 10 member 2)
- ALOXE3 (arachidonate epidermal lipoxygenase 3)
- CSPG4 (chondroitin sulfate proteoglycan 4)
- BMP3 (bone morphogenetic protein 3)
- TMEM143 (transmembrane protein 143)

Decreased expression (93):
RNF167 MLXIPL TCEA2 TMC5 TARBP1 ENC1 CES1 KIF14 ARHGEF3 S100G NSDHL ZNF646 CHRDL1 DTX2 STX1A COL4A5 SRPK2 MEIS1 HSD11B1 TBXAS1 NLGN3 CRTC1 FBXL18 OGN ZKSCAN5
TRAPPC3 GOLGA2P5 C3AR1 AOC3 H2BC9 ZNF12 INAVA HK3 HSD17B7 SLA KCNC2 LDB2 CUTA ORAI3 ATF2 IFT74 PIN4 PSMB2 ZNF813 R3HDM1 DPYD KIAA0513 SLPI MYH11 NAA35
CYP2A13 ITGAM WASL CCL15 PRKAR1B ZFX F10 ORC5 TSPAN15 INTS15 PNPLA3 INSIG1 ANXA11 ACACA SLC17A7 TGM2 CLEC7A SETD1A NVL CAMK2N1 ZFP64 FGR GSTM5 B4GALT5 FGF21
MSMB CSNK2B HEATR6 ABCC10 C7 FBXO9 PEX14 ITSN1 CNN1 GNE DEGS1 NR2F1 RCOR3 ACTG2 FAIM2 DNMBP RABIF CLSTN3
